# ADISSP

Organism: Homo sapiens
Source: CM4AI KOLF21J CRISPRi Gene Perturbation Atlas, Harmonizome

Up-regulated genes (222):
ACSL5, ADCY10, ADGRF1, AGAP2, AKAP8L, AKR7A3, ALG14, AMPD1, ANKRD2, ANKRD46, ART4, ASB8, ASCL5, ASIC4, AZGP1, B3GNT6, B4GALT4, BARX1, BCL2L15, BTC, C11orf87, C18orf63, C1QL3, C20orf204, C2CD4B,
C2CD4D, C7orf57, C8orf74, CCDC152, CDH22, CHAT, CHST5, CIITA, CLCA1, CLDN18, CNDP1, CNGA4, CPA2, CPHXL, CPSF4L, CRACDL, CRX, CST7, CTSK, CTSS, CX3CL1, CXADR, DCAF11, DERPC, DHX37,
DLL3, DMBX1, DMP1, DPP8, DUOXA1, EDN3, EFCC1, EMX2, EPHB3, EPN2, ERICH3, F2RL2, FAM117B, FAM216A, FAM90A12, FAM90A26, FCER2, FGGY, FKBP7, FMO2, FNDC7, FOXJ1, FRA10AC1, GABRG1, GALNT15,
GAPDHS, GBX1, GC, GFI1, GJB1, GMFG, GNGT2, GOLGA6C, GPR150, GSG1L, GUCY2F, H2BC12L, HBZ, HKDC1, HLA-DPA1, HMGCLL1, IP6K3, JARID2, JMJD6, LIPJ, LRRC43, LRRC57, MAP3K12, MAP3K7CL, MATK,
MED7, MEGF10, MEIOB, MEPE, MINAR2, MLC1, MLN, MORC1, MTMR11, MTMR3, MVB12B, MYCBPAP, MYH13, NDP, NDST4, NDUFC1, NDUFS8, NFAM1, NHLRC1, NKX2-6, NOBOX, NR1H4, NTRK1, NYAP2, ONECUT3,
PADI6, PALMD, PARVB, PAX5, PCDHGA4, PDE4C, PEAK1, PFKM, PHACTR3, PIGO, PIK3C2A, PIWIL3, PKHD1L1, PLPP7, PLSCR2, PPP1R14C, PPP2CA, PRCP, PRPF38B, PRR33, PSORS1C2, RAD51AP2, RANBP6, RAPSN, RASSF10,
RBP4, REC114, RGSL1, RHCG, RIDA, RPA4, RPE65, RPS6KA4, RSPO2, SCN10A, SDSL, SEC14L3, SEMA3E, SEMA3G, SERINC4, SHE, SIM2, SLA2, SLC13A2, SLC22A1, SNRK, SP100, SPDL1, SPEF1, SPINK9,
SPINT4, SPMAP2L, SPOUT1, SRGN, STK10, STRIT1, SYDE1, TACR2, TACSTD2, TAF7L, TBX18, TEKT2, TESPA1, TET2, TICAM1, TIGIT, TMEM181, TMEM232, TMEM272, TMIGD3, TMPRSS5, TNPO3, TPPP3, TRAF3IP3, TRAM1L1,
TRIM74, TRPC5OS, TTC24, TTC36, TTC9B, TTR, TYK2, UCP3, UGT2B4, ULBP3, UNC13B, UNC13C, USP21, VCX3B, VRK3, VSIG10L2, ZMYND10, ZNF169, ZNF703, ZNF77, ZP1, ZSWIM9
